# SELENOT

Organism: Homo sapiens
Source: CM4AI KOLF21J CRISPRi Gene Perturbation Atlas, Harmonizome

Up-regulated genes (270):
AADACL3, ABCA10, ABCA8, ABHD1, ACTL10, ADGRG7, ADRB2, AIP, ALDH3B1, ALDH8A1, ALX1, ANGPT4, ANGPTL1, ANKZF1, AP3S2, APOA5, AQP1, ARL13B, ASTL, ATG2B, ATP5MGL, ATP9B, B4GALNT2, BARX2, BDKRB2,
BHLHA15, BMS1, BOLA2, BTK, C11orf96, C20orf204, C2orf80, C7, C8orf74, CA5A, CARD8, CARF, CASQ1, CBLIF, CCDC177, CD27, CD68, CDK2, CES4A, CFAP65, CFL2, CHCHD4, CHP2, CIROZ, CLDN22,
CLDN5, CLEC4A, CLNK, CLUH, COL8A1, CST7, CTSS, CXCL13, CXCR5, CXorf58, CYP24A1, CYP2E1, CYP39A1, CYS1, DAPL1, DAZAP1, DCAF5, DDOST, DHRS9, DMRT1, DNAJB13, DSG4, DUSP29, DUXB, EIF2S3B,
ELAVL4, EPHA4, ERMN, ERP44, ETV2, EXD3, EXOSC1, FAM110C, FAM131C, FAM187B, FAM9B, FBL, FBXO40, FCER2, FGF19, FIMP1, FKBP6, FMNL1, FNDC11, FOXA2, FSHR, FZD1, GARIN1A, GBA3, GDPD4,
GGACT, GIP, GJA5, GK3, GNAI3, GNAT3, GOLGA6L7, GP2, GPR61, GRIA2, H4C12, HAUS1, HCFC2, HINT1, HLA-DOB, HLA-DPA1, HMGCLL1, HMGXB3, HMX1, HPD, HPDL, HSD17B13, IL9R, ISOC2, IZUMO3,
KCMF1, KRT86, KRTAP4-9, LGR5, LHX1, LMO1, LOC124901449, LOC124903233, LRRC42, LRRN4CL, LSM7, LTBP2, LTF, LUC7L, LUC7L2, LURAP1L, LY6G6D, MAG, MAJIN, MAPK8IP2, MARCKS, MBNL1, MDGA1, MEIS1, METTL3,
MFAP4, MIOX, MSMB, MSRB1, MST1, MYCBPAP, MYORG, NBPF8, NCCRP1, NELL1, NHERF4, NLRP10, NOXO1, NPIPA9, NPIPB8, NTN5, NTRK1, NUP210, OCM, OR2A14, OR2AG1, OR4F17, OR52E4, OSBPL10, OSGIN1,
OTOF, OTP, PABPC1L2A, PAX5, PCDHB1, PCDHGA11, PCDHGB1, PDCL2, PDE6C, PEAR1, PELI2, PEX3, PFN4, PGAM5, PHOX2A, PKD2L1, PLA2G2A, PLXDC1, POLR1B, POMGNT2, POPDC3, POTEI, POU3F3, PPP2R2A, PRB4,
PRDM7, PSCA, PTGDR, PTH2, PTPN21, PTPRC, PTTG1IP, RAET1E, RDH8, RFPL2, RGSL1, RHCE, RIIAD1, RNF103, RNF4, RPL8, RTF1, SAMD10, SCARA5, SELPLG, SENP8, SH2D6, SLC22A3, SLC33A1, SLC45A2,
SLC46A3, SLC5A11, SLC7A4, SMIM5, SNX18, SOWAHC, SOX4, SPAG6, SPEM1, SRGN, STARD7, STRC, SUSD2, SYNGR4, TAF11, TAL2, TAS2R46, TCF20, TCP11, TGOLN2, THPO, TM4SF20, TMEM121, TMEM179, TMEM233,
TNFAIP3, TNFRSF11A, TNNI1, TREH, TTLL9, UCP3, UPK3A, UTP18, VWA3B, WEE2, XKR3, YIPF7, ZBTB7A, ZC3H8, ZNF281, ZNF384, ZNF703, ZNF716, ZNF740, ZNF749
